Organism: Homo sapiens
Source: BioGRID ORCS
Library: GECKO v2 (CRISPRn, knockout, Cas9)
Format: Pool, negative selection
Genes scored: 17627
Analysis: CERES
Hit criterion: Score.2 (FDR) < 0.05
Study: Aguirre AJ (2016), PMID 27260156

Hits (2108):
CCNA2, BUD31, SMU1, NOP16, UBE2I, ASH2L, AFG2A, POLR2D, POLR3A, RPS19, ATP6V0C, PES1, RBM39, PRPF19, CDC23, CTDP1, RPL9, LONP1, RPL18, BRF1, KPNB1, RPL32, RPL3, RPL13A, POLR2C,
DDX41, SFPQ, RPLP0, SF1, HNRNPU, WDR82, EIF2B2, ISY1, RAN, RPS18, GAPDH, DHDDS, IMP4, TCP1, TICRR, SNRPD1, RMP64, HEATR1, SKP1, RPL38, ALDOA, RPS11, MYC, GEMIN5, UBL5,
PTPMT1, NFS1, PSMA6, DDX21, DTYMK, RFC5, NUTF2, PRPF38B, CPSF2, AK6, POLR3K, HINFP, DARS1, PSMB5, DHX15, DNM2, NOP58, SNRPF, LSM11, PSMA5, TAF1B, POLR1H, SART3, NELFB, FBL,
PLK1, DBR1, RAD9A, GTF3C1, CHEK1, POLR3H, SNRPA1, POLE2, RACK1, EIF3I, LSM2, BCAS2, ATP6V1B2, RPS24, ERCC3, RPL4, PHB2, PRPF8, HARS1, ANAPC4, DUT, KNL1, PMPCA, PPP4C, POLD3,
SNRPC, EIF3D, NUP85, POLR2E, NPAT, PAK1IP1, MAD2L1, MED30, NAA30, BIRC5, PCNA, VPS25, CIAO2B, ECT2, SNRNP25, SMC6, MED8, CCT4, RPS5, ISG20L2, BORA, TRMT5, POLR1E, NOP2, NUP93,
CDK2, DDX49, CPSF3, COPA, NDOR1, ECD, CRCP, WDR55, VPS28, TRAPPC8, LARS2, RPL23, RPS28, RRM2, SF3B1, GMPPB, PRIM1, ARIH1, RNPS1, CDC45, RPL34, TRAPPC1, CCT8, WDR33, SNUPN,
ACTR6, PCBP2, XAB2, NCAPG, RPF2, URB1, NAA20, RMP24, RPS13, VCP, RPS20, RFC3, DCAF13, SKA1, NOP56, MRPS21, SBNO1, TUBGCP4, PPP1R10, NLE1, NVL, CHMP2A, ENO1, RPL37A, PSMB7,
SF3B5, POLR3B, RTCB, NFYC, RPS10, SF3B4, SMC4, CDC20, LSM7, SPC24, PPAN, COPB2, VARS1, EIF6, RSL1D1, RPL8, GTF3C4, RPL12, CDC16, EIF2B5, SRSF10, RCC1, ARL2, TRMT112, FNTB,
SPATA31A7, EIF2S1, SMC2, EFL1, CAD, WDR74, SUDS3, ERH, SRSF7, GLE1, RBX1, GNB1L, RPP38, RUVBL1, TPX2, NPLOC4, POLR2L, LARS1, NSMCE3, PSMB3, ROMO1, DAD1, SRP54, FARSA, WDR43,
WDR3, POLR1B, CCT2, SSU72, RPA1, SRSF3, GAR1, RBM25, TOMM22, PSMB4, AASDHPPT, UBE2M, TSEN54, KIF23, GFER, DDX20, RPL11, POLR1C, RPS15A, GTF2A2, GPN3, CEP97, CDCA8, RAE1, STT3A,
TBL3, CENPW, ANAPC5, HAUS1, CTAGE8, TMA16, EXOSC10, TPI1, RNMT, NAA50, GFM1, POLR2K, PPWD1, ELP6, NRF1, EIF3B, RPL36, WDR83, INTS8, NARS2, HUS1, RSL24D1, TSR1, USPL1, ABT1,
UFD1, ATP2A2, RPL7, HSPE1-MOB4, GTPBP4, CLEC18C, SYMPK, NAA25, RPL30, GINS3, IARS2, RPL13, IARS1, MDC1, POLR3E, SRSF2, WDR12, NUS1, PTMA, NIFK, GNL2, YARS1, ANAPC2, PDRG1, MTOR,
IPO13, PABPN1, TRIAP1, GINS4, MED21, AFM, RPL6, UBA3, CIAO1, SHQ1, RFC4, SEC61A1, FPGS, PSMD12, HYOU1, OSGEP, GGPS1, RBBP6, PCF11, DCTN5, PSMD14, SRP9, RPL24, NSMCE1, RPL31,
RBM14, NEDD8, HSP90AB1, SCD, DHX8, GOLGA8N, TONSL, RPP21, CDC7, BARD1, NAE1, FARSB, FDX2, HTRA2, RPS21, CUL2, RBBP4, YY1, TAF8, DDX59, RRP9, RUVBL2, MARS2, GINS1, RPP14,
RIOK1, PSMB1, RPL27, RPA2, SGO1, KIF11, RAD21, EXOSC8, U2AF1, RAD51, PRPF6, NOM1, WDHD1, HNRNPL, MFAP1, DONSON, YARS2, CMPK1, MCM7, PPP1R12A, PFDN6, KRAS, AIRIM, VRK1, EIF5,
NOP10, PHAX, GBGT1, CTU1, RABGGTB, MRPL39, CDC27, SARS1, CSNK1A1, CEP57, PDCD2, LIN37, CFL1, WASF2, RPA3, COPB1, ARPC3, REV3L, U2AF2, AURKA, AGAP6, INTS9, EIF4E, WDR77, CSTF1,
UPF1, ZBTB17, EIF2B1, EXOSC2, TSG101, METTL14, CHMP6, NOL6, MED17, PGS1, MAD2L2, NIP7, RPS23, RANGAP1, NCBP1, IPO9, PSMA4, BUB3, PSMD1, NMD3, DIS3, HYPK, CHAF1B, INCENP, NUDT21,
PELO, GRPEL1, MAK16, PTPN23, TXNL4A, EIF2B4, MIS12, TRAIP, AGAP5, PRELID3B, SUPV3L1, DDX10, SRSF11, INTS13, DIMT1, E4F1, ORC6, POLD1, NDC80, CRNKL1, KARS1, TUT1, TMX2, MCM5, PKMYT1,
TP53RK, CDIPT, RPL19, PSMA7, PSMB2, KAT8, UQCRC1, NHLRC2, CENPM, CHMP7, COPE, MRPL57, PRPF4, SF3A3, DHX33, UBA5, MCM6, COPS6, SRSF1, PPP2CA, PRMT1, PGAM1, SPC25, IMP3, TRAPPC3,
VMA22, CHORDC1, RPS14, MCM2, DHPS, SNAPC2, METTL16, TOMM20, SACM1L, TOP2A, PSMD8, KDSR, TUBB4B, POLR1F, CAPZB, GTF3C3, LTV1, MZT1, PDCD11, NELFCD, PSMD7, VMA12, MRPS6, UBR4, ARCN1,
ATP6V1H, MCM3AP, DDX24, DDX47, TAMM41, COG4, THOC3, TUBB, SNW1, SOD2, ATP6V0D1, ARMC7, LSM8, CTCF, POLR2G, RPAIN, DMAP1, NCAPG2, ATP1A1, ORC1, SDAD1, HSPA5, NXF1, TTI2, PSMA3,
PSMC4, HNRNPK, WDR1, GTF2E2, MED4, CHERP, NSF, RPS16, PFN1, CSTF3, TNFRSF13C, PHB1, COASY, HNRNPC, MAX, NCAPD3, GINS2, TWNK, CENPE, PWP2, SNU13, POLR2B, MCM4, BMS1, ACTR3,
ATP5PB, YKT6, SPDL1, THAP12, POLD2, SMARCA5, BRAT1, MEPCE, TTF1, SNRNP27, RPS3, LRR1, DYNC1H1, VHL, DDX39B, HAUS4, EIF1, METTL1, SNRNP70, PA2G4, HSPA8, POLR2H, TINF2, XRCC6, CFAP20,
SEM1, NOB1, PRPF31, SEC61B, HSPA9, LTO1, COPS4, XPO5, PSMD2, TSEN34, PSMC2, RRM1, RPL26, MRPL18, PPIL2, SNRPG, GOSR2, RPL35A, SRP19, YJU2B, TMED2, DDX27, RPL35, PCBP1, MDN1,
PUF60, RPAP2, SS18L2, RPS15, CCNH, ACTL6A, WDR18, WDR75, USP7, MASTL, ZFP82, GABPA, RRP36, FXN, SP1, EWSR1, PRPF38A, UTP18, SPOUT1, PNO1, PCID2, PMPCB, UTP20, VARS2, DHFR,
TBP, MED26, MRPS24, THAP11, MED11, DHX36, GUK1, SNRPD3, PPP1R15B, UNC50, ELP5, HAUS3, POTEG, ALG2, NCAPH, MED9, BANF1, MAT2A, MRPS28, DPH6, SNRNP35, MRPL53, GTF2H3, NUP153, TUBE1,
MED31, SOD1, RPS25, ELP3, YBX1, SLC39A10, MED7, CEBPZ, CUL1, TRIR, ESPL1, PFDN2, UBA52, PPP1R8, CDK1, COG2, SMC5, EBNA1BP2, CMTR1, BRF2, SON, TUBG1, COG3, VPS72, RPS26,
SLC25A26, SRSF6, ST20-MTHFS, RPS8, POP5, DPAGT1, ESCO2, SEC61G, CENPL, RPL18A, TFAM, ELP2, TPT1, PSMG4, GNL3, DBF4, NUCLEOLIN, QARS1, JAK1, CNOT3, RTF2, MRPS16, STX4, TBC1D3F, RPL7L1,
CYFIP1, UROD, OIP5, CENATAC, ZCCHC9, THAP1, POLR2J, ANAPC10, PSMC3, DDB1, PFDN5, TKT, NOL8, MRPL34, CSNK2B, CINP, GSPT1, POP7, RANBP1, HJURP, TEFM, TARDBP, GTF2B, GTF3A, TRIM37,
ACTR2, PNKP, POLE, AHCTF1, NEDD1, MRPL38, SNIP1, WDR73, PKM, RIF1, CIAO3, SNF8, SEH1L, TIMM23, NAPA, RPL27A, NUP54, SMNDC1, MRPL47, DAP3, EMC1, CKAP5, CABIN1, GRWD1, TMEM258,
OSBP, RPL7A, CARS1, RPL29, MRPS18A, NARS1, PABPC1, XRCC3, SNRPB, ATP5F1A, EEF2, RNGTT, RAD51B, WDR25, NOC4L, SMC3, ELOB, DHX38, ELL, PTPN11, PSMC5, DDX6, DPH3, WDR7, IDH3A,
PYROXD1, AURKB, CSE1L, BUB1B, NDUFAB1, RPLP1, EIF3A, TRAPPC4, COA7, HMGCS1, EXOSC7, SPCS3, DNLZ, PRPF39, KANSL1, LSM4, UBE2N, ATP5MF-PTCD1, PGD, EXOSC5, UTP4, COQ2, CARS2, SNAPC3, NUP43,
THG1L, PPP2R1A, RPF1, UTP3, PISD, DDX55, AHCY, PPIH, EMC6, DDX56, MCM3, SLC7A6OS, STIP1, CPSF4, DDX46, HSP90B1, DDX18, SSB, BDP1, TAF12, STX18, DHX9, CHD8, HECTD1, COPS3,
ARPC4, FURIN, UTP25, NOL12, NUP133, KANSL2, RBBP5, PRPF40A, MRPL12, POLR2I, PTPA, PCDHGA4, SUPT16H, PPP1CB, ATP5ME, PEDS1, DNAJC9, NUP62, DNAJA3, EXOSC1, RRP15, HNRNPM, HSCB, NBAS, RPL14,
LETM1, COA5, NUMA1, RNASEK, DHODH, CDC123, RPS29, NUP160, GTF3C6, VPS4A, GTF3C5, CDK12, MTG2, RFC2, RPS27, TRNT1, NSA2, PIK3C3, HMGA1, POLR2F, NOP9, IDI1, UBA2, TSEN2, IK,
TXN, SETD1A, DHX35, NUF2, PSTK, MYBBP1A, ACTR10, TCOF1, TBCC, RTF1, MRPL10, RPN2, DTL, PPP2R3C, SIN3A, HNRNPH1, ILK, NGDN, PSMG3, SRP14, RPS12, HASPIN, GEMIN4, HAUS8, FEN1,
RPS7, TBCA, CEP85, INTS2, RPL37, SNRNP200, XRCC2, MRPL23, MRPL54, NSMCE2, TEDC1, TRMT6, MRPL30, VMP1, MRPS11, INTS15, GET3, SNRNP40, POLR2J3, MED20, ARFRP1, ORC5, YPEL5, EXOSC6, SEC62,
DOLK, WDR70, MRE11, PRC1, POLRMT, EIF3J, EPRS1, CDT1, COX15, EIF2B3, CCT6A, BCS1L, SEC63, PCM1, CCDC12, CPSF6, RPLP2, RBM17, MRPL42, RPL5, PSMA1, EEF1G, SENP6, TAF5, NCBP2,
MIS18A, CCT3, EED, MED6, GPS1, RPE, ATP5F1B, PPRC1, ELOA3BP, GARS1, VEZT, ZNF407, COPS2, PGP, ETF1, YEATS4, SCAP, FBXO5, KDM8, VPS51, SRCAP, TUBA1B, ADAT3, UTP15, PSMG1,
CFAP298, SAMD4B, POMP, SPRTN, KIF18A, NAA15, COX6C, TRAPPC11, DDOST, UBE2H, NOL10, UXS1, COG1, ANAPC15, GEMIN2, GPN2, RPL15, MFN2, XRN1, PPIL4, COX17, MTREX, TAF7, USP5, EXOSC9,
RPS17, STRAP, SRPRA, ATR, CDK9, TIMM29, PTTG1, RAD50, ZNF830, RRAGA, UQCRQ, JMJD6, PPIL1, FAU, SUMO2, SARS2, BET1, OR4F4, RPN1, PREB, SRP72, FTSJ3, RTTN, UAP1, SDHC,
WARS2, CAP1, BYSL, CENPN, RARS2, SDE2, SYVN1, HSPE1, MRPL44, SRRT, RER1, XRCC5, MRPL21, RRP1, RPUSD4, SNRNP48, MSTO1, RPS9, MARS1, GTF2H2C, TNPO3, RNASEH2B, NRDE2, TIMM10, SAP18,
SRFBP1, NRBP1, TMA7, AAMP, NOP14, THOC1, NAA38, RMI1, EXOSC4, STIL, CENPK, RBM27, DDX42, WDR26, SSRP1, DROSHA, AFG2B, AKIRIN2, NPIPA5, CEP152, TBCD, TEDC2, PPP1R2, FKBPL, WEE1,
EIF4A3, TOPBP1, DYNLRB1, RBM14-RBM4, DCTN6, RCC1L, SLC25A3, MRPS18C, CDC25B, NOL9, HMGCR, TTC27, MRPL3, EIF5B, MRPS12, DDX5, CTU2, DYNC1I2, TRIM28, TAF1C, GET4, COX4I1, PTK2, SKA3, MRPL17,
ELP4, CRKL, NUP88, ATP5PO, H2AZ1, RBM42, ALG11, KAT5, SCO2, FSAF1, KTI12, MRPS7, SF3A2, KIF2A, H3-3B, FDXR, FCF1, MNT, NUBP1, FOXM1, GPATCH4, MESD, TTI1, TAF2, EAPP,
SF3B3, WDR59, CCDC59, TOMM40, CDC37, CDIN1, TADA3, RPL28, CTNNBL1, TSLIG1, WDR46, TUBA1C, PNPT1, ABCE1, ICE1, RIC1, AP2S1, ARHGAP11A, USP39, CSNK2A1, CHD4, WDR4, TANGO6, SF3A1, SOHLH2,
POLR2A, COX5A, PSME3, ZMAT5, CDC5L, PSMC6, RABGGTA, PCYT1A, SDHD, TRA2B, PSMD4, PRPF3, NCKAP1, INTS3, SAP130, PSMC1, SMN2, PDCL3, CEP43, TRMT61A, ACTG1, SASS6, NUFIP1, DNAJC8, CLP1,
DDX52, DPH1, CXXC1, SF3B6, SGF29, LRPPRC, LIN52, ALG1, AHCYL1, SNAPC5, ISCU, ZNG1E, DHX16, MTRNR2L1, SEL1L, POLR1D, SRRM1, IPO7, KANSL3, FH, FGFR1OP2, MRPS31, ZNF574, TTC14, SART1,
MRPS30, EFTUD2, SNRPA, DNAJC11, MRPL40, SMG7, COQ4, NDUFA13, SMARCB1, ZMAT2, GEMIN6, EIF4A1, MRPS23, RNF25, RNASEH1, DARS2, SFSWAP, SRPRB, NOL11, THOC5, MRPL33, METTL3, VPS29, ANAPC11, DNAAF10,
HDAC3, SCFD1, ATP6V0B, UBE2C, DIDO1, POLR3C, MRPL4, PFAS, RRP7A, CEP295, NAF1, TAF13, ELOC, MTX2, RBM22, EXOSC3, KAT6A, WRAP53, NDUFB10, DCTN3, ALG14, ADSL, CRLS1, PUM1, MRPS34,
POLG2, ATP5PD, ICE2, RPSA, MRPL49, COQ5, CCNK, FANCL, PAM16, SEC13, ARPC2, GBF1, MYBL2, KHDRBS1, NDUFS5, TOMM70, ADPRS, ZPR1, THOC7, TIMM13, DNM1L, EIF2S2, DENR, CNPY2, KIN,
EXOC7, CFAP410, BCL2L1, EIF3M, CCAR1, DICER1, NDUFAF1, SCYL1, SKA2, TAF10, SYS1, ATP13A1, GADD45GIP1, DUSP12, PSMB6, MRPL16, ZRANB1, LSM3, TUBGCP6, SBDS, NHP2, TAF1D, ATP6V1A, STN1, MRPS25,
RRS1, UQCRFS1, IL1B, FIP1L1, SHLD2, COX10, UFM1, CNOT2, MTG1, POLR3F, B3GNT5, TIMM44, PMVK, H3C13, MRPS10, VPS33A, SUGP1, ANKLE2, USE1, ZNHIT2, TARS2, CDCA5, EP400, MRPS14, NDUFAF3,
TTK, DCTN2, COA3, SLMAP, RPTOR, PIGW, VPS13D, RPL10A, RPL17, CENPC, MTRNR2L3, NAPG, NSMCE4A, RBM8A, TIPIN, BRD4, FDPS, CYCS, SLC4A7, DCPS, UBE2K, MRPL45, FAM124B, NUTM2A, FBXL5,
MRPL13, MRPL41, PSMA2, RPL36AL, SLC39A7, ATP6V1G1, MRPL19, ZNF236, CCT5, MRPL22, INTS6, LIG4, NUP107, MIOS, PRPF18, CCDC86, TUBGCP3, NFYB, RFK, MED27, NSUN4, PPP1R7, KAT7, PWP1, SNAPC1,
UBE2Q1, H2AC13, WBP11, EIF4G2, KRR1, TRMT10C, PMM2, RBFA, ALG10B, CWF19L2, TNPO1, BRCA1, MTHFD1, ALG6, EXOC8, RBM12, MRPS35, USP14, TAF3, PPP1R35, SF3B2, SAP30BP, GGT1, VPS54, ELP1,
YME1L1, DSN1, GTF2H4, RPAP3, H2AX, E2F1, QRSL1, METAP1, CWC22, CNTROB, TFB2M, EEF1B2, PFDN1, ATAD3A, UBE2D3, YRDC, KIF14, H2AC12, ZNF84, FARS2, TPRKB, MOCS3, EIF3L, PPP4R2, CIP2A,
LSM10, LINC03124, TPR, TIMELESS, ELAC2, ABCF1, HARS2, TRIM6-TRIM34, CKAP2L, PITRM1, BAP1, PRELID1, EIF3G, GMPS, IPO11, CCSER1, COG7, MRTO4, RARS1, HMGN2, SARNP, PPAT, FNBP4, TOP1MT, TRUB2,
COMMD3, SUPT6H, CHCHD4, UNC45A, ACTR1A, SEMA6B, MRPS18B, INTS10, SYNCRIP, MRPS22, RCL1, PSMD3, TAF1A, SLC3A2, USP37, MED19, PET100, NOP53, POP1, ZNHIT6, CIT, ANAPC13, MDM2, CDK11A, COG6,
RHOA, TXNL4B, SINHCAF, PIK3R4, ANKRD52, HNRNPF, CNOT8, RPL23A, DCTN4, URB2, UBE2G2, ERCC2, PTP4A1, PALB2, NUDCD3, DGCR8, NPM1, CWC25, COPG1, PRP4K, MRPL46, TLN1, TICAM2, XRCC4, GLMN,
NR2C2AP, PKN2, PIK3R2, H2AC20, PPIE, XRN2, RPP40, NUBP2, UBB, MIPEP, FOXA1, TRAPPC5, TOE1, PSMD6, COG8, VPS26C, CCP110, MYL12B, GRB2, SETD2, DNAJC17, DDX1, POLR2M, MRPL43, OLA1,
PRORP, TSFM, NAT10, GCN1, NASP, KCMF1, TRIM74, STX5, HSF1, ARID1A, GIGYF2, TAF11, FIS1, CENPH, NMT1, NDUFAF5, TRRAP, TELO2, INTS1, UQCRC2, EIF3F, KIF20B, RAB43, PBRM1, EIF4G1,
RPS19BP1, ENY2, LENG8, NDUFAF7, MNAT1, WAC, DNTTIP2, PHF12, MTIF2, SNRPE, STXBP3, SLC2A1, WASHC2C, TEN1, NUP155, CACTIN, CTPS1, ANKRD49, DNAJB12, UPF2, INTS4, REXO1, CHMP3, U2SURP, MRPL36,
SLC12A5, RNF168, TEX10, DR1, ING3, RBM18, MAGOH, FASTKD5, GTF3C2, ASCL4, YEATS2, WARS1, DNAJB6, HOXD13, THOC6, MEAF6, GRAP, IRS2, GGTLC1, MPV17L2, PPP6C, DDX19A, RPS3A, PSMG2, TTC1,
MRGBP, MVK, GAB1, NELFA, SUCLG1, SAE1, ZZZ3, POLE4, EARS2, METTL17, BRI3, NUP35, CDC26, FMC1-LUC7L2, CHCHD10, MED22, OR4C13, BRPF1, NEMF, MPHOSPH6, PPP2R5D, GID8, MCMBP, NDUFB4, GPX4,
TSLIG3B, TYMS, AARS1, RPS6, TSR3, PGGT1B, UFC1, NDE1, SPTSSA, METTL2B, SNRPD2, RPRD1B, REX1BD, SAFB2, FBXL18, TIPARP, PEX13, COG5, NOPCHAP1, ZNF705G, DDX54, CENPA, NUDC, SSBP1, USB1,
FBXL12, KMT2A, RFC1, CDC73, ESF1, HECTD3, CAMLG, H4C15, ANLN, ALYREF, PHIP, GPHRA, PCDHA1, IMPDH2, NDUFS8, RAB10, FOXD4L4, ARGLU1, ZNF335, UQCR10, ANKRD20A1, PRDX2, SMG6, ISCA2, ASF1B,
BSG, NELFE, DPY30, GTF2A1, BUB1, FAHD2B, SRRM2, BTAF1, MPDU1, POLG, SMARCE1, BLTP2, NR2C2, CERS1, ANAPC1, TIMMDC1, SPG21, TMEM41B, SMARCD1, HEMK2, H4C11, DRAP1, PPA2, HID1, MED28,
ATP6V1E1, NOLC1, EHMT1, ADO, MAP3K7, ALG5, POTEF, PRMT5, NOCT, HS2ST1, RFX5, OXA1L, OGDH, CA5A, PDPK1, PNN, UBE2J2, RBM19, NDUFS2, BCL3, CTR9, GGTLC2, SPICE1, EMC3, HMGB1,
RMND1, NUDT17, TUFM, PGK2, COPS5, STARD4, VPS35, SLU7, RAB7A, CCNC, NCAPD2, RTKN2, YIPF5, SPTLC2, XPO1, CYB5B, SNAPC4, CSRNP3, OR4F16, RNF4, KRTAP5-11, ACO2, KRTAP9-2, KNSTRN, RSBN1L,
THAP7, P2RX7, GRHL2, NCBP3, DDX51, CNTN1, FBXW11, TFRC, RAD18, ITPK1, NUP42, ATL2, HNRNPA2B1, ATP6V1C1, RAC1, WWTR1, ARID4B, RAB2B, TMEM167A, TNS3, HORMAD2, ANKRD17, RND1, LGALS9B, IST1,
VDAC2, TUBA1A, DPH5, KIF2C, ACTR8, E2F3, COQ6, MINDY1, PTCD3, TUBG2, FAM120A, ARF1, OTULIN, HNRNPD, POM121C, TCF24, NRDC, RUMY1, SAMHD1, NOSIP, EPS8L2, BAZ1B, EIF4ENIF1, GFM2, LAMTOR3,
RPS27A, NPIPB5, RRP12, RAB36, NDUFB8, TIMM22, UFSP2, EPC2, TIMM50, ARID4A, NFRKB, PWWP2A, IPO5, KLHL42, MMS19, TTLL5, SP2, HSPD1, SPNS1, CALM3, GTF2E1, NANOG, MED18, RTRAF, HAUS2,
POM121, PSME2, AURKAIP1, NFYA, RPRD2, RBM28, BCLAF1, NUP58, UBTF, UMPS, MZF1, MMS22L, PLA2G1B, PCDHA8, POLR1A, TRNAU1AP, RNF20, MED1, DCUN1D1, MYO1E, MARCHF3, NUBPL, BCL2L2-PABPN1, ZNF721, FOXRED1,
ZNHIT1, N4BP2, AATF, SPAG5, RACGAP1, TRAM2, MRPL9, 10896, UFL1, RSRC2, TCERG1, TOR2A, C6orf136, TMED7, CAND1, CLPSL2, EDF1, MTERF4, TFPT, ZBTB35, HOXA11, APEX1, TEKT2, NUDT4, MTA2,
TUBA3E, SREK1, AGPAT2, BCCIP, RPGRIP1, TSLIG2, TMEM202, ARID5A, MBTD1, PDE4DIP, ATPAF2, COL6A1, YJU2, ACSL3, IL1R2, RPIA, STYX, ACTB, WDR24, MRPS2, ZNF143, ZNF665, AFG3L2, PLRG1, EIF5A,
TMEM165, LSM5, INTS5, MGA, KPNA2, STRIP1, SGMS1, HSPA14, BCL7B, RNF111, SYF2, MAP2K3, YAE1, MTFMT, SLC31A1, PPM1G, ERCC4, TOP1, KATNB1, DOCK7, NDUFA5, LPO, DNAJC24, MMP24, MAPK14,
RRN3, ATM, ITGB7, SRRD, OXCT2, FUT8, WBP4, DPM1, LAMTOR5, DIRAS3, MCM10, ST20, SIRT4, YBEY, ENDOG, RNASE9, CHMP4B, LRRC2, LENG1, RFWD3, ATP2B1, SPRR2B, KLHDC3, H2AC7, AP1S1,
GSDMD, AP2M1, CLSPN, CNOT11, VPS18, SHLD1, URGCP, TFDP1, KCNQ4, MALSU1, FRG2, ARHGAP42, CALHM2, SLC7A5, TARS1, RAD51D, RNF8, SPDYE2B, DDI2, PIK3IP1, TLE2, TSACC, YTHDC1, GNB1, LCE1A,
LDLR, OGA, RAF1, RBM6, TUBGCP5, CCDC169, SFR1, ITGA3, CYP4B1, GCDH, SYTL1, ATP5F1E, CASR, MTCH2, MCPH1, SRP68, ZNF552, SCARF2, ZBED6, CTC1, COX8A, DPP3, POLR1G, NDUFS3, FAM229A,
MLX, C3orf38, GAL3ST4, WDR54, PLGLB1, AUP1, DUSP7, RNF41, NDUFB9, HIKESHI, ASB3, GNL1, INTS11, IL6ST, AARS2, RBM48, B3GAT3, TTC28, NOC2L, CEP192, LIN54, RAB1A, PMF1, DNAJC21, C19orf53,
AP3B1, TMEM117, CBX2, FANCM, CSPG4, TOP3A, AMD1, NOTCH2NLA, CHP1, PIGQ, PUS7, FERMT2, MRPL48, CUEDC1, USP8, SRPK1, FBXO22, H4C8, ERGIC3, TP53BP1, STT3B, MBTPS1, UBE3D, PIGB, ZBTB11,
VCL, SLC25A19, C4A, NUDT16L1, TMEM53, GPN1, LAMTOR4, SPAG4, GLMP, GATC, CARNMT1, NME6, GOLGA2, RHEB, UTP11, SYNPO2L, HEATR3, DPM3, NGB, POLE3, SPATS2L, CNOT1, CDAN1, POLQ, C1QBP,
EIF3H, SMIM5, ERCC1, NSL1, CCDC62, RIOK3, VIRMA, RAB6C, PLK4, MRPL27, TCEA2, RPL17-C18orf32, DCTN1, MRPL51, PEX10, YPEL3, SLC22A17, GPD1, KMT5B, PLCB2, BOP1, CHTF8, HSPA1A, FUS, POP4,
CHRFAM7A, SLF2, GABPB2, METAP2, ZNF34, ABHD17A, C6orf89, CLPB

Screen: Cell-essential genes in NCI-H2009
The 33 cell line GeCKOv2 dataset from PMID:27260156 was re-analysed using the CERES method in PMID:29083409 and this CERES dataset was loaded into ORCS. To identify gene hits at an FDR < 0.05, ORCS estimated FDRs for the CERES GeCKOv2 dataset using customized gold-standard positive and negative sets of genes. The custom positive set included genes essential in at least 90% of cell lines in both the CERES Avana dataset (PMID:29083409) and the 10 cell lines included in Bertomeu et al. (PMID:29038160). The custom negative set included genes essential in zero cell lines from one of the two datasets and in <=10% of the other dataset. Genes scoring among the top 1,500 in >10% and at least two cell lines in either of the following three studies were further filtered from the negative set: PMID:27260156, PMID:27760321, PMID:28162770.
Cells: NCI-H2009 (Lung Cancer Cell Line)
Setup: Timecourse, 21 Days
Phenotype: cell proliferation
